Organism: Homo sapiens
Source: Harmonizome dataset Tahoe Therapeutics Tahoe 100M Perturbation Atlas
Set type: drug perturbation
Association: gene-drug perturbation associations by differential expression of gene following drug perturbation
Measurement: gene expression by RNA-seq

Increased expression (100):
CCL2 NRP2 FTH1 TOP2A CSF1 ZFP36L1 HSP90AB1 DDIT4 SPTBN1 VCAM1 SPARC PLK2 TPM3 CENPF HSP90AA1 STAT1 UACA UBA6 ABCA1 SRSF11 UGCG MKI67 VMP1 HMGB2 MSN
RTN4 CRIM1 CA12 DIAPH3 ADAM10 P3H2 SLTM PDIA3 EIF4G1 ARL6IP1 AKAP9 MLEC RAI14 TGFB2 ANP32B IRS2 RNF220 MYADM LDHA IBTK SRRM2 YWHAQ GOLPH3 RIPK2 DLG1
VCAN PTBP3 NR3C1 CHMP5 SPATS2L SET ANLN NRIP1 ADAM17 COL4A1 MYH9 ITGAV KDM6A SERPINE1 KDELR1 SMC4 ANXA1 NFE2L1 TPR SRRM1 SKAP2 GOLGA4 NUCB2 RPS7 CPAP
EML4 CD46 B2M SIPA1L3 EIF4G2 FAT1 PKM MYO10 PRPF40A PFN1 CSNK1A1 PAX8 SERPINH1 RPS3 MX1 EHD4 RALB ARFGEF1 VIRMA NFIB FNDC3B HDGF MKRN1 ADAM9 RPS2

Decreased expression (100):
- GAPDH (glyceraldehyde-3-phosphate dehydrogenase)
- IGFBP3 (insulin like growth factor binding protein 3)
- HSPA5 (heat shock protein family A (Hsp70) member 5)
- FRMD4A (FERM domain containing 4A)
- RPL35A (ribosomal protein L35a)
- HLA-B (major histocompatibility complex, class I, B)
- UBC (ubiquitin C)
- ACTG1 (actin gamma 1)
- TPT1 (tumor protein, translationally-controlled 1)
- HSP90B1 (heat shock protein 90 beta family member 1)
- NAMPT (nicotinamide phosphoribosyltransferase)
- EIF1 (eukaryotic translation initiation factor 1)
- TMSB10 (thymosin beta 10)
- EXT1 (exostosin glycosyltransferase 1)
- RPL34 (ribosomal protein L34)
- RPL8 (ribosomal protein L8)
- SCD (stearoyl-CoA desaturase)
- S100A10 (S100 calcium binding protein A10)
- RPS19 (ribosomal protein S19)
- RPLP1 (ribosomal protein lateral stalk subunit P1)
- HSPB1 (heat shock protein family B (small) member 1)
- CHCHD2 (coiled-coil-helix-coiled-coil-helix domain containing 2)
- ACSL4 (acyl-CoA synthetase long chain family member 4)
- RPS24 (ribosomal protein S24)
- RRBP1 (ribosome binding protein 1)
- INTS6 (integrator complex subunit 6)
- RPS23 (ribosomal protein S23)
- CD63 (CD63 molecule)
- CP (ceruloplasmin)
- RSL1D1 (ribosomal L1 domain containing 1)
- MARCKS (myristoylated alanine rich protein kinase C substrate)
- CTSD (cathepsin D)
- HLA-C (major histocompatibility complex, class I, C)
- AHNAK (AHNAK nucleoprotein)
- RPL23 (ribosomal protein L23)
- RND3 (Rho family GTPase 3)
- PALLD (palladin, cytoskeletal associated protein)
- APOL1 (apolipoprotein L1)
- RPS15 (ribosomal protein S15)
- RPS6 (ribosomal protein S6)
- TFPI2 (tissue factor pathway inhibitor 2)
- CANX (calnexin)
- TMEM263 (transmembrane protein 263)
- RPL28 (ribosomal protein L28)
- RPS11 (ribosomal protein S11)
- PPIB (peptidylprolyl isomerase B)
- G0S2 (G0/G1 switch 2)
- LOC112694756 (uncharaterized LOC112694756)
- KYNU (kynureninase)
- ARF1 (ARF GTPase 1)
- OAZ1 (ornithine decarboxylase antizyme 1)
- NDRG1 (N-myc downstream regulated 1)
- CDK12 (cyclin dependent kinase 12)
- SLC7A11 (solute carrier family 7 member 11)
- RPS21 (ribosomal protein S21)
- FUS (FUS DNA/RNA binding protein)
- RIGI (RNA sensor RIG-I)
- IFIH1 (interferon induced with helicase C domain 1)
- RPL19 (ribosomal protein L19)
- MDM2 (MDM2 proto-oncogene)
- VIM (vimentin)
- TSHZ2 (teashirt zinc finger homeobox 2)
- IARS1 (isoleucyl-tRNA synthetase 1)
- SPECC1 (sperm antigen with calponin homology and coiled-coil domains 1)
- HLA-E (major histocompatibility complex, class I, E)
- MKLN1 (muskelin 1)
- DDX5 (DEAD-box helicase 5)
- SEC31A (SEC31 homolog A, COPII component)
- ARPC2 (actin related protein 2/3 complex subunit 2)
- HERC4 (HECT and RLD domain containing E3 ubiquitin protein ligase 4)
- RPL38 (ribosomal protein L38)
- PALM2AKAP2 (PALM2 and AKAP2 fusion)
- RPS5 (ribosomal protein S5)
- PTMA (prothymosin alpha)
- EPAS1 (endothelial PAS domain protein 1)
- SLC5A3 (solute carrier family 5 member 3)
- ZSWIM6 (zinc finger SWIM-type containing 6)
- UBB (ubiquitin B)
- LMNA (lamin A/C)
- NUP98 (nucleoporin 98 and 96 precursor)
- RPS20 (ribosomal protein S20)
- ST13 (ST13 Hsp70 interacting protein)
- FMNL2 (formin like 2)
- CCNI (cyclin I)
- EIF4A1 (eukaryotic translation initiation factor 4A1)
- POTEF (POTE ankyrin domain family member F)
- TANC2 (tetratricopeptide repeat, ankyrin repeat and coiled-coil containing 2)
- RPS4X (ribosomal protein S4 X-linked)
- RAB1A (RAB1A, member RAS oncogene family)
- ZCCHC7 (zinc finger CCHC-type containing 7)
- RPL31 (ribosomal protein L31)
- OSMR (oncostatin M receptor)
- FSTL1 (follistatin like 1)
- PARP14 (poly(ADP-ribose) polymerase family member 14)
- SDC4 (syndecan 4)
- IFRD1 (interferon related developmental regulator 1)
- LMAN1 (lectin, mannose binding 1)
- CCT5 (chaperonin containing TCP1 subunit 5)
- RPS14 (ribosomal protein S14)
- PDLIM5 (PDZ and LIM domain 5)

Gene list: Tetracycline (hydrochloride)_A498
Tetracycline (hydrochloride) perturbation in A498 cell line (Tahoe Therapeutics)
